Gene set: Verteporfin_NCI-H1792
Species: Homo sapiens
Database: Harmonizome dataset Tahoe Therapeutics Tahoe 100M Perturbation Atlas
Description: Verteporfin perturbation in NCI-H1792 cell line (Tahoe Therapeutics)
Set type: drug perturbation
Association: gene-drug perturbation associations by differential expression of gene following drug perturbation
Measurement: gene expression by RNA-seq

Increased expression (100):
- CD44 (CD44 molecule (IN blood group))
- AKAP12 (A-kinase anchoring protein 12)
- P4HB (prolyl 4-hydroxylase subunit beta)
- SERPINE1 (serpin family E member 1)
- GPRC5A (G protein-coupled receptor class C group 5 member A)
- HIF1A (hypoxia inducible factor 1 subunit alpha)
- NAMPT (nicotinamide phosphoribosyltransferase)
- TGM2 (transglutaminase 2)
- PHLDA1 (pleckstrin homology like domain family A member 1)
- NPC1 (NPC intracellular cholesterol transporter 1)
- NAV2 (neuron navigator 2)
- DCBLD2 (discoidin, CUB and LCCL domain containing 2)
- HAS2 (hyaluronan synthase 2)
- TFPI (tissue factor pathway inhibitor)
- MAP4K4 (mitogen-activated protein kinase kinase kinase kinase 4)
- PTPN12 (protein tyrosine phosphatase non-receptor type 12)
- UACA (uveal autoantigen with coiled-coil domains and ankyrin repeats)
- CDCP1 (CUB domain containing protein 1)
- ANTXR2 (ANTXR cell adhesion molecule 2)
- RAB27B (RAB27B, member RAS oncogene family)
- ARHGAP5 (Rho GTPase activating protein 5)
- CENPF (centromere protein F)
- BIRC3 (baculoviral IAP repeat containing 3)
- HSP90B1 (heat shock protein 90 beta family member 1)
- STK38L (serine/threonine kinase 38 like)
- EGFR (epidermal growth factor receptor)
- TBC1D8 (TBC1 domain family member 8)
- PPFIBP1 (PPFIB scaffold protein 1)
- KLF7 (KLF transcription factor 7)
- TOP2A (DNA topoisomerase II alpha)
- NRP1 (neuropilin 1)
- ZEB2 (zinc finger E-box binding homeobox 2)
- FNDC3B (fibronectin type III domain containing 3B)
- SERPINB2 (serpin family B member 2)
- CEP95 (centrosomal protein 95)
- DOCK5 (dedicator of cytokinesis 5)
- PNN (pinin, desmosome associated protein)
- ANKRD36 (ankyrin repeat domain 36)
- MKI67 (marker of proliferation Ki-67)
- ITGA2 (integrin subunit alpha 2)
- DAB2 (DAB adaptor protein 2)
- SRP54 (signal recognition particle 54)
- OS9 (OS9 endoplasmic reticulum lectin)
- SAMD4A (sterile alpha motif domain containing 4A)
- OSMR (oncostatin M receptor)
- ACTR2 (actin related protein 2)
- KTN1 (kinectin 1)
- LUZP1 (leucine zipper protein 1)
- ABCA1 (ATP binding cassette subfamily A member 1)
- VMP1 (vacuole membrane protein 1)
- IFI44 (interferon induced protein 44)
- MSN (moesin)
- HMGA1 (high mobility group AT-hook 1)
- DST (dystonin)
- STAT1 (signal transducer and activator of transcription 1)
- RBM25 (RNA binding motif protein 25)
- HSP90AA1 (heat shock protein 90 alpha family class A member 1)
- SLFN5 (schlafen family member 5)
- DUSP5 (dual specificity phosphatase 5)
- PELI1 (pellino E3 ubiquitin protein ligase 1)
- BMAL2 (basic helix-loop-helix ARNT like 2)
- RUNX1 (RUNX family transcription factor 1)
- MYC (MYC proto-oncogene, bHLH transcription factor)
- SDK1 (sidekick cell adhesion molecule 1)
- MYO1E (myosin IE)
- KLF6 (KLF transcription factor 6)
- ADD3 (adducin 3)
- CENPE (centromere protein E)
- TGFBR2 (transforming growth factor beta receptor 2)
- PLSCR1 (phospholipid scramblase 1)
- SMG1 (SMG1 nonsense mediated mRNA decay associated PI3K related kinase)
- GIGYF2 (GRB10 interacting GYF protein 2)
- GPAT3 (glycerol-3-phosphate acyltransferase 3)
- IL6ST (interleukin 6 cytokine family signal transducer)
- GPATCH2L (G-patch domain containing 2 like)
- PHC3 (polyhomeotic homolog 3)
- ARRDC3 (arrestin domain containing 3)
- SRGAP1 (SLIT-ROBO Rho GTPase activating protein 1)
- ERRFI1 (ERBB receptor feedback inhibitor 1)
- NRG4 (neuregulin 4)
- DCUN1D3 (defective in cullin neddylation 1 domain containing 3)
- MYH9 (myosin heavy chain 9)
- WWTR1 (WW domain containing transcription regulator 1)
- ANGPTL4 (angiopoietin like 4)
- HIPK3 (homeodomain interacting protein kinase 3)
- TMF1 (TATA element modulatory factor 1)
- APLP2 (amyloid beta precursor like protein 2)
- MAP1B (microtubule associated protein 1B)
- ITGAV (integrin subunit alpha V)
- TBC1D15 (TBC1 domain family member 15)
- CKAP2L (cytoskeleton associated protein 2L)
- YEATS2 (YEATS domain containing 2)
- CAPN2 (calpain 2)
- EIF2AK2 (eukaryotic translation initiation factor 2 alpha kinase 2)
- SERPINB1 (serpin family B member 1)
- IQCJ-SCHIP1 (IQCJ-SCHIP1 readthrough)
- SCAF11 (SR-related CTD associated factor 11)
- RNF19B (ring finger protein 19B)
- SRRM2 (serine/arginine repetitive matrix 2)
- NUCB2 (nucleobindin 2)

Decreased expression (100):
- GAPDH (glyceraldehyde-3-phosphate dehydrogenase)
- TMSB10 (thymosin beta 10)
- HSPA5 (heat shock protein family A (Hsp70) member 5)
- PDE4D (phosphodiesterase 4D)
- FTL (ferritin light chain)
- VIM (vimentin)
- KDM3A (lysine demethylase 3A)
- RAB1A (RAB1A, member RAS oncogene family)
- RPLP1 (ribosomal protein lateral stalk subunit P1)
- PTMA (prothymosin alpha)
- RICTOR (RPTOR independent companion of MTOR complex 2)
- IER3 (immediate early response 3)
- NAP1L1 (nucleosome assembly protein 1 like 1)
- TPT1 (tumor protein, translationally-controlled 1)
- PARD3 (par-3 family cell polarity regulator)
- RPS19 (ribosomal protein S19)
- MKLN1 (muskelin 1)
- RPL32 (ribosomal protein L32)
- CD55 (CD55 molecule (Cromer blood group))
- WAC (WW domain containing adaptor with coiled-coil)
- RPL35A (ribosomal protein L35a)
- RPLP0 (ribosomal protein lateral stalk subunit P0)
- PGK1 (phosphoglycerate kinase 1)
- EIF1 (eukaryotic translation initiation factor 1)
- USP3 (ubiquitin specific peptidase 3)
- BASP1 (brain abundant membrane attached signal protein 1)
- FTH1 (ferritin heavy chain 1)
- ARIH1 (ariadne RBR E3 ubiquitin protein ligase 1)
- GNAS (GNAS complex locus)
- RPS24 (ribosomal protein S24)
- RPS29 (ribosomal protein S29)
- WDR45B (WD repeat domain 45B)
- RPL34 (ribosomal protein L34)
- DNAJC1 (DnaJ heat shock protein family (Hsp40) member C1)
- RPS8 (ribosomal protein S8)
- RIOK3 (RIO kinase 3)
- LOX (lysyl oxidase)
- NHS (NHS actin remodeling regulator)
- RPL23 (ribosomal protein L23)
- SIPA1L1 (signal induced proliferation associated 1 like 1)
- ITPR1 (inositol 1,4,5-trisphosphate receptor type 1)
- USP34 (ubiquitin specific peptidase 34)
- RPL19 (ribosomal protein L19)
- S100A10 (S100 calcium binding protein A10)
- ZSWIM6 (zinc finger SWIM-type containing 6)
- S100A6 (S100 calcium binding protein A6)
- RBPJ (recombination signal binding protein for immunoglobulin kappa J region)
- PKM (pyruvate kinase M1/2)
- CAMK1D (calcium/calmodulin dependent protein kinase ID)
- DDIT3 (DNA damage inducible transcript 3)
- TMEM263 (transmembrane protein 263)
- ENO1 (enolase 1)
- WSB1 (WD repeat and SOCS box containing 1)
- RPS13 (ribosomal protein S13)
- RLF (RLF zinc finger)
- PTGS2 (prostaglandin-endoperoxide synthase 2)
- RPS3 (ribosomal protein S3)
- RPL36 (ribosomal protein L36)
- GARS1 (glycyl-tRNA synthetase 1)
- UBR5 (ubiquitin protein ligase E3 component n-recognin 5)
- RPL11 (ribosomal protein L11)
- UBC (ubiquitin C)
- RPL37 (ribosomal protein L37)
- ABL2 (ABL proto-oncogene 2, non-receptor tyrosine kinase)
- RPL31 (ribosomal protein L31)
- TFPI2 (tissue factor pathway inhibitor 2)
- CYP1B1 (cytochrome P450 family 1 subfamily B member 1)
- CSGALNACT1 (chondroitin sulfate N-acetylgalactosaminyltransferase 1)
- COXFA4L3 (cytochrome c oxidase associated subunit FA4L3)
- RPL37A (ribosomal protein L37a)
- RPS16 (ribosomal protein S16)
- RPLP2 (ribosomal protein lateral stalk subunit P2)
- RABGEF1 (RAB guanine nucleotide exchange factor 1)
- RPS23 (ribosomal protein S23)
- RPS21 (ribosomal protein S21)
- SLC5A3 (solute carrier family 5 member 3)
- MARCHF6 (membrane associated ring-CH-type finger 6)
- FN1 (fibronectin 1)
- CCNY (cyclin Y)
- RPS25 (ribosomal protein S25)
- FOXO3 (forkhead box O3)
- TIMP1 (TIMP metallopeptidase inhibitor 1)
- RPS5 (ribosomal protein S5)
- RPL27A (ribosomal protein L27a)
- GFPT1 (glutamine--fructose-6-phosphate transaminase 1)
- ANKRD11 (ankyrin repeat domain 11)
- RPL12 (ribosomal protein L12)
- LDHA (lactate dehydrogenase A)
- PSD3 (pleckstrin and Sec7 domain containing 3)
- ZFAND3 (zinc finger AN1-type containing 3)
- ASH1L (ASH1 like histone lysine methyltransferase)
- RPL28 (ribosomal protein L28)
- QKI (QKI, KH domain containing RNA binding)
- AHNAK (AHNAK nucleoprotein)
- VDAC1 (voltage dependent anion channel 1)
- GLCCI1 (glucocorticoid induced 1)
- ABTB2 (ankyrin repeat and BTB domain containing 2)
- S100A9 (S100 calcium binding protein A9)
- LOC112694756 (uncharaterized LOC112694756)
- SCD (stearoyl-CoA desaturase)
